Organism: Homo sapiens
Source: Harmonizome dataset LINCS L1000 CMAP Signatures of Differentially Expressed Genes for Small Molecules
Set type: small molecule perturbation
Association: gene-small molecule associations by differential expression of gene following small molecule perturbation
Measurement: gene expression by L1000 assay

Increased expression (21):
1060P11.3 CYB5R2 MUC4 VTCN1 COL1A2 IFITM2 PDGFRA TMEM176B SLC5A3 SCGB2A1 IFITM3 CHI3L1 S100A9 SCGB1D2 PELI1 SCGB2A2 TMEM176A S100A8 PXDN SLC5A6 H1-2

Decreased expression (6):
FOSB, HSPB8, LGALS3BP, OLFM1, SORD, TGM2

Gene set: BRD-K79131256_-666_MCF7_6.0_h_10.0_um
